Organism: Homo sapiens
Source: Enrichr library RummaGEO DrugPerturbations 2025
Set type: genes differentially expressed after treatment with a drug or compound
Resource: https://rummageo.com/

Up-regulated or higher (483):
PABPC4 MAP3K10 PHF1 DUSP10 CACNA1B NPAS1 GATA5 BTBD8 EBF3 VSTM2L SEMA3B SLC16A6 DERL3 GPR155 TGFB1 CAPZB SNRNP70 TTC39A TBKBP1 CD6 DPYSL3 PIPOX FGF17 AGAP2 HMCN2
CAMK2G ADRA2C IGFALS TFAP2E TNNT2 DIRAS1 NR5A2 ISLR2 KCNT1 SEZ6 MAFA ANKRD35 LCP2 NRIP3 ADGRB1 SNAI1 PLCXD3 CHMP4B CGN USF1 ARHGAP22 TPT1 VIPR2 RPS27A MAP7D1
INSIG1 BEND4 ADAMTS13 MRM1 PHOX2A COL7A1 SCTR ZNF865 MUC1 STX1B CELF5 PCP4L1 SLC6A7 LAYN HDAC10 CORO6 H1-2 UNC13A GABRD SYT12 RAB6B KLK10 MPP2 HTR6 MYZAP
RPS15A IZUMO4 RPL22 SLC16A3 PDIA2 GCGR YJEFN3 RABGGTB ALS2CL RET TSPEAR PLCD3 EVL TACR1 ADCY10 VWA7 TNXB CHRNA2 GJD2 TMEM176B LCN12 STRC RPL11 SEZ6L CD48
SLC5A2 PLAAT3 NCAM1 SPAG4 NLK RPS16 TMIE PFKP TMEM81 ADGRG5 H4C15 HLA-C RPL19 RYR3 EML2 FTCD GALNT15 GOLGA6A HOXA7 SGSM1 TMEM145 RPS6KL1 HSF4 PRG2 C20orf204
B4GALNT3 PACSIN1 DMRT2 PPP1R37 FADS6 SLC30A3 PALM3 MAGEL2 NIT1 SIRT6 CCDC88B YWHAG HCN2 GRID1 ASIC3 SLC22A31 SPNS1 RPL32 MT1X SEPHS2 GABRQ MELTF ONECUT3 RNF220 HABP4
CCDC181 AMY2B NR6A1 HSPA9 AHRR SYNE4 WDTC1 ITM2C NYAP1 RGS11 RTP5 NMNAT2 DNAJB2 PNMA5 CRHR2 IGFN1 C1orf162 KCNH2 JUN DMAP1 YBX2 WNT11 ATP1A4 ATP12A HBA2
GOLGA7B CDH17 RPS28 RHBDL2 GPRIN1 FBXW4 IGSF8 CDK11A AJM1 GRHL1 GNAS CPLX2 CARMIL3 BORCS8-MEF2B FBXL16 RPL37 THEMIS2 SLC7A14 SRRM3 HAPLN2 PLEKHG4 PLK5 ITGAX NDRG1 TMEM54
TAF13 SULT1A3 NXPH1 METAP1 DDC IRAK3 PPFIA3 ANKRD24 TFAP2A FAM219A INSYN1 SEC14L3 ONECUT2 MYO15B ST8SIA5 PNMA6F CHCHD10 CYB5R1 RCL1 EPB41L1 XPR1 BCO2 GTPBP2 SLC43A1 HSP90AB1
NEFH KCNC3 MACO1 SHE GJC2 PABPC1L2A PPFIA4 DLGAP2 RPL14 RASGRF1 UPP1 CES4A CADM3 SYNM MCAM WAS RADX TBC1D2 ALDOC CHD6 IFI30 EPHX1 PHF7 CLDN10 APP
GIPR GPR173 DCST2 RHOB STAC2 ARSA NRXN2 LPCAT4 ELFN2 UTP3 SCAMP5 PANX2 TPD52L1 RTN4 SLC17A7 PPP3CB PMS2 ARHGAP9 PILRB H1-0 RPLP2 PRPF19 RIN3 NPAS4 ACTL8
RPL18 LMTK3 KCNC4 TLR5 JAK3 PFDN6 MICAL2 ACTR1B SLC6A17 SLC6A3 TESC STEAP4 LSM14B CAMK2N2 FOXO6 IRS2 GLS2 SRMS OVGP1 H2BC26 OGDHL ECM1 MPZ CLIC1 SLC19A3
HPX PPP1R3E TSPAN9 KASH5 FBXL8 IFI6 TMEM52 ARHGAP4 L3MBTL1 HBB SPMIP8 RPS4X ARHGAP36 DLST SHFL PSCA RUSC1 ADRA1B BICDL1 NPEPL1 TTBK1 ALPP SYTL5 HSPA6 MAPKAPK2
IQSEC2 STUM RNF207 ALLC FCMR AP1G2 CALCB SLC4A1 CYP4V2 HLF LRRC32 NKX6-2 MEF2D KLHL4 CD1D PRKCA KIF17 VGF CMIP AKAP3 PPDPF PDZD4 MGAT5 PHOX2B H2BC21
SH2B1 PRSS12 ADAMTS2 BRSK1 ZNG1F HAPLN3 NAP1L2 HCK EPB41L4B PPP1R9B RHBDL1 C1orf115 PDZD2 ALOX5 MLXIPL LGALS1 ZNF329 IL18R1 AMH DGKK NALCN INSRR POLR3GL PPP1R12C SRCIN1
CASKIN1 FGFR4 FN3K EIF4E1B BACE1 IFI16 TEX14 CCDC187 USH1G BTN3A3 HTR5A NIPAL3 ATF4 SLC67A1 ACTN2 LONRF2 GPR61 CCDC9B PARVB INHA GABRA3 RPL28 PABPC1L2B SYT7 NCOA3
RPS12 NPIPB8 CFP CRYM CACNG7 CIB1 PAX1 ARTN CELF3 CDK5RAP3 DCHS2 IFFO2 SCRT1 ENTHD1 PAQR6 IL11RA ELAVL3 ACSL6 DOK7 LYNX1 H2BC12 SLC10A5 PPP2R2C GBP2 MISP
TNR TNK2 PRELID3A SCG2 AP1S1 TIMP2 RPL26 PTPMT1 HMGCS1 KLK4 CRB1 CHGB IGSF22 PMEPA1 AGMAT LOC107987479 DYNLL2 NRGN HLA-A ADGRG2 LYSMD1 ICAM3 LLGL1 COBL ANKRD34B
CA4 CACNG5 UAP1L1 SH2D5 RTL5 BOLA2B GABRE SYT13 C1QL2 TSPYL2 GNL1 GALR1 CEMP1 ICAM5 GPR50 FAM135B KIFAP3 CHCHD7 VAT1L NUTM2B OTP EPHA8 PLXNA4 ABCA7 UBE2Q1
DHRS2 RPS21 NKX2-6 ANKZF1 TCEAL2 PSMB4 CDHR1 INF2

Down-regulated or lower (24):
- SWSAP1 (SWIM-type zinc finger 7 associated protein 1)
- SNURF (SNRPN upstream open reading frame)
- SSC4D (scavenger receptor cysteine rich family member with 4 domains)
- POC1B-GALNT4 (POC1B-GALNT4 readthrough)
- PCDHB3 (protocadherin beta 3)
- SYNC (syncoilin, intermediate filament protein)
- LRRC17 (leucine rich repeat containing 17)
- INHBB (inhibin subunit beta B)
- AKR7A3 (aldo-keto reductase family 7 member A3)
- PCDHB12 (protocadherin beta 12)
- CFAP144 (cilia and flagella associated protein 144)
- ZNF837 (zinc finger protein 837)
- NTF3 (neurotrophin 3)
- LIPT2 (lipoyl(octanoyl) transferase 2)
- SSPN (sarcospan)
- RAD9B (RAD9 checkpoint clamp component B)
- PCDHB4 (protocadherin beta 4)
- LCAT (lecithin-cholesterol acyltransferase)
- OR10G3 (olfactory receptor family 10 subfamily G member 3)
- OR4F17 (olfactory receptor family 4 subfamily F member 17)
- SOX15 (SRY-box transcription factor 15)
- TEKT1 (tektin 1)
- NUDT8 (nudix hydrolase 8)
- KCTD14 (potassium channel tetramerization domain containing 14)

Gene set: GSE129241 1 V 2 VALPROIC ACID HUMAN
Study: GSE129241
